Organism: Homo sapiens
Source: Harmonizome dataset NIBR DRUG-seq U2OS MoA Box Gene Expression Profiles
Set type: drug perturbation
Association: gene-drug perturbation associations by differential expression of gene following drug perturbation
Measurement: gene expression by RNA-seq

Increased expression (741):
HSPA1A, UBC, IL33R, CRYAB, SERPINB2, MMP1, SERPINH1, HSP90AB1, EIF1, HSPA6, PRR9, FTL, DNAJB1, RACK1, RSL24D1, ATP6V0D2, SPINK1, RPL37, TMBIM6, MYCT1, RPL23, PSMB4, TIMP1, CD300A, FRG2B,
KRT6A, HSP90AA1, RPL38, RPS13, SLC3A2, TPT1, FRG2, CLU, OCIAD2, RPL19, UBB, MMP10, RPL4, RPL9, RPL32, RPL31, ATF4, DHRS9, TAGLN3, UBA52, PTGS2, DNAJA1, HSPB1, RPL15, RPL7,
PSMB7, RPS6, ZFAND2A, HSPA1B, GADD45B, NPPC, RPL12, RPLP1, COX6A1, PFDN5, PRDX5, RPS4X, HSPD1, UPP1, RPL27, RPS24, RPL27A, AKR1C2, CXCL3, IGFL2, FKBP4, HSPA8, RPL35, RPL26, NBEAL1,
EIF3H, RPL8, ATP6V0B, EIF3L, RPS2, PSMB3, EEF1D, SQSTM1, PSMB1, HBA2, RPS20, PGF, BAG3, MRPL18, RPS21, KRT34, EIF3K, SESN2, NDRG1, MMP3, CXCL8, DCDC2C, S100P, ANGPTL4, RPLP2,
IER3, RPL3, RPS23, SAP18, TCP1, RPS9, RPS17, RPS3A, BTN3A3, ANXA1, NXF1, GSTP1, GADD45A, CD63, NUPR1, PSMD2, CCND2, PPP1R15A, UFD1, C1QL2, CXXC1, ZNF221, DDIT4, YWHAB, CD44,
HSPE1, TM4SF1, IL1A, RNASE1, RPL7A, RPS8, EEF1B2, SRGN, SLC2A3, BCL2A1, PUF60, ADM, SLC38A1, GPN1, RPL5, HMOX1, SOD1, SPRR2D, PHGDH, RPL11, RPL30, HSPA5, FTH1, GSTO1, TMEM233,
CCL26, PEA15, YBX3, RPL35A, CACYBP, COX4I1, NOP53, NACA, WBP2, EMC3, INHBA, COX7A2L, KISS1, NANS, RPS18, RPL29, GLRX, MAP1LC3B2, EEF1A1, TMSB10, HSPH1, RPL36, DNAJA4, CA2, GHITM,
ID1, SLAMF9, RPS10, RPL22, ZNF669, HLA-A, ST13, ERGIC3, SGK1, RPL18A, RPL36A-HNRNPH2, HERPUD1, RPS27A, ESM1, DDIT3, PLAUR, RPL13A, SLIT2, ATP5MC2, SAR1A, GABARAPL1, RPL28, DNAH17, VIM, MKNK2,
CLEC1B, RPL14, GAPDH, RPSA, EWSR1, SLC7A5, MAFF, NDUFC2, CMYA5, BRD2, NDUFB4, RDH12, MBOAT7, SH3BP5L, POMP, DLL1, SPANXA1, TIMP3, NUDT21, SERF2, UBE2D3, NUCB1, CCT4, ACTN2, FOS,
RNF181, ALOXE3, ARF4, METAP2, ATP6V1G1, TSPYL2, DUSP12, MAP1LC3B, GMNN, ATF3, PFDN2, TNFRSF12A, RGS2, ZC3H12A, RND3, HLA-G, PSMB2, SOD2, SLC22A1, GDI1, FN1, RC3H1, SFTPA2, PPY, FAU,
TMPRSS9, RPS15A, FOSB, ELOC, ATP13A5, PHLDA2, MAP3K8, TRIB3, HOXD1, SPANXB1, DDX5, CPA2, YPEL2, CCL3, ARL14EPL, EIF4A1, GDAP1L1, TRMT112, ZNF622, PLOD1, ANTXR2, NR4A1, NME1-NME2, ABCC9, C12orf43,
BTG1, COX6B1, HIKESHI, ABL2, RBP4, XAGE1A, CCT3, PGK1, SLC2A14, KRT16, TXNIP, SERP1, SMOX, EIF4A3, GLIPR1, AHSA1, MDH2, MYLIP, RPL10A, GALR2, LPXN, SNAI1, LOC102724428, SSR3, CIRSR,
CSTA, EIF3F, EIF5, ZNF101, CASP10, CT45A8, PSMA5, DEDD2, FXYD5, ULBP2, CASP4, FERMT3, ATP6V0E1, LRRFIP1, TAX1BP1, DCLK1, PTHLH, CBX4, SLCO5A1, ERO1B, ATP1B2, ZNF280A, MAD2L1BP, POFUT2, SEC61G,
NCF2, SSR2, PPIB, MSN, SCG5, MRPL13, UBALD2, HSPB8, RAMAC, TRIB1, PLEKHB2, PTGES3, SAMD4B, OTOP2, ALDH2, SNX3, XBP1, CD55, ZNF267, TMEM154, SERPINE2, RAB7A, KRTAP19-5, SELENOM, RPL17-C18orf32,
SELENOW, TRIM26, HEY1, HDIP1, MTHFD2, GDF15, NQO1, GAL3ST1, ADRM1, RFPL4A, KLHL15, DCP1A, MT1X, HIPK1, MRPS15, RPS7, BRINP1, DYNLL2, CNIH1, KLHL21, NDUFA6, NEK1, LGR5, CSF2, ZFAND5,
CEBPB, GRN, DNAJB6, MAP2K3, DERL1, ENAM, TMCO1, BDP1, IL11, CPEB4, SLFN5, HDAC9, SSR4, RPS11, SLPI, EIF3M, TSC22D3, SPANXD, NOSIP, EXOSC4, LSMEM1, PSMC4, PPP1R2B, ETV5, EMG1,
MXD1, TXNRD1, PGM2L1, NAT8, C1orf52, RNASE7, PELO, SDE2, RAB11A, SLC7A11, PTPN1, PABPC1, BAMBI, LY6K, RPL39, CDO1, SLC26A11, CLIC4, PSMC2, IL6, NSA2, GFPT2, RPS16, GPATCH3, KLHL35,
TRIML2, NGFR, HSBP1, ITGA2, RPL34, YPEL5, VASN, DUSP5, LGMN, TOMM22, CPSF7, TIAM1, FAM53C, LDHB, SNRPB2, RAB3A, INSL4, NAA50, KHDRBS3, RAET1L, RPL6, DDX56, ZNF92, FRG2C, TCEAL7,
SPTY2D1, RFPL4AL1, LIMS3, TUBB2A, BID, NDUFB9, LRATD2, ATP5F1C, TNFRSF10B, AP4B1, SNRPF, ETF1, SLIRP, PLD6, PLIN2, PMAIP1, ID2, ZNF701, QRFPR, CCT2, AREG, OSER1, BCAS3, CHRNA5, MFAP5,
UNC5B, CSNK2B, HPCAL1, RBM39, SLC25A6, VSIG2, SYF2, CACNB4, TGFA, RUFY2, NOP58, RYBP, LIN37, SRPRB, GAST, HLA-B, AADAC, CT45A5, MYC, MMP16, CHORDC1, PI3, YTHDF3, NDUFAB1, HKDC1,
RAB5IF, MAFG, SH3BGRL3, DCUN1D5, SNRPD3, RSBN1, FDPS, ARF1, HMGCS1, CYTH2, MRPL32, ZNF350, DSCAM, MBIP, FAM110A, POLR2C, SMAGP, TXNL4B, ADAMTS17, CERS6, EGFL7, CD300LB, GET3, EIF4G2, ARL9,
NABP1, THAP10, ADIPOR2, BCAP31, AQP3, YRDC, MRPL21, RAB5C, DHRS3, CNRIP1, CYP7B1, RIPK2, LGALS3, ZNF114, BCL10, TECR, BCAN, IFT20, SUN3, ATP1A4, CATSPERG, MED10, EIF5A2, PSMA2, UBAP1,
FUBP1, LTA, HLA-C, NKIRAS2, PSMA3, MAGEB2, GDNF, CACNA2D4, PSMA6, KDM2A, RPL23A, EEF2, MAOB, FLNC, ZSWIM6, PDLIM5, PDHA1, KANSL1, SDCBP, GUCA1B, CNOT2, GSR, CYGB, NUDC, ENPP1,
MMADHC, RPS25, ELOF1, SPRED3, TOMM20, HLA-E, MBD6, DDOST, NKD1, TMEM33, UBE2H, TNFRSF11B, G0S2, SLC38A2, LRRC75A, RORA, FAM107B, SPOCD1, RNF39, SALL4, YBX1, DDA1, AHCY, INO80D, VDAC2,
GABPB2, ATG12, KLF5, PSMD11, UQCRHL, MGST2, CACNA1G, STK17A, BTG3, TMBIM1, FERMT2, PAX5, RNF114, AIMP2, MRPL47, GCLM, NR2C1, CDRT4, POPDC2, VMP1, ZNF207, GAS7, COLEC11, NRIP3, ABCG2,
OSGIN1, STIP1, DNAJB9, UFM1, SPANXA2, GRB2, ANKRD11, LRRC8E, ARRDC4, HSPA9, TMED3, RPS15, SLC9A1, SREK1IP1, SELENOS, PTF1A, GFPT1, TNXB, RPS19, SUMO1, DUSP2, IGFBP7, EIF1B, SPCS3, TM4SF19,
SRP19, BCL11B, PRDM1, KRT33B, SNX29, SPNS1, EPAS1, COX19, EFEMP1, CERS2, HBA1, TXNL1, QSOX1, SPHK1, KLHDC8A, ZNF296, CCL2, SH2B3, SLC25A5, CCN2, OLAH, CD68, POLR2G, RTN4, RAI2,
RPL21, PTX3, CD59, PPP1R2, GNG11, ENTPD7, SUPT4H1, DAB2, GMPPA, ARC, RNF152, EPG5, ACBD3, LSM3, RNF103, CALN1, KITLG, TBX3, ATG14, CST1, RAPGEF3, P3H2, SELENOK, GPR137B, DAZAP2,
PCBP2, RAB11FIP5, CMTM6, SEC24D, BANF1, TRMT10A, THBS4, WIPI2, SLU7, ACD, NFYA, NIPAL3, ZNF461, GTF2A2, KDSR, NFKBIZ, ZNF275, UFC1, AP5Z1, INTS6, WDR45, ZNF800, PPP3R1, ATP6V1B2, SMIM29,
ARID4B, TXN2, PLK3, LSM11, ATP2C1, NFASC, MRPS6, SCN4A, PROCR, KCNJ12, SYPL1, ATP9A, RAB6D, AMMECR1, C8orf76, BMP2

Decreased expression (963):
DHRS2, DTYMK, CENPM, UBE2C, STMN1, REXO2, RAB34, NDUFAF8, AP1M2, TMSB4X, TFDP1, SRMS, LSM7, CLPTM1L, SIVA1, TRAPPC1, VPS72, CCDC85B, PDZD2, TRIP6, JPT1, COX8A, PDXK, RRM2, TPM1,
POLR2L, BIRC5, TUBB, CENPX, OXLD1, MYL6, HNRNPD, C19orf81, MYEOV, DGCR6L, SLC33A2, EDN2, CISD3, PMEPA1, JUND, FDXR, NF2, ATP5MC1, TOP2A, LAGE3, MRPL14, SF3B5, PTMA, ANAPC11, GPX1,
TSPO, MTLN, ZNF580, GSDMD, SSNA1, LMNA, FIS1, AP2S1, SDC1, CMTM3, RTL8C, A1BG, CALM2, CDK4, ARL2, MRPL41, LAMTOR4, METRN, MICOS10, COMMD4, MRPS11, AURKB, MCM3, ARF5, PDLIM1,
CDCA4, PACSIN3, GINS2, F2R, TIMM17B, MRPL57, NME3, PRPF19, MICOS13, JTB, CAPNS1, CNPY4, ASL, CTXN1, CCDC167, RBFA, MELK, POP7, UQCC3, TSTD1, UQCR11, MARCKSL1, SPPL2A, NAT14, TCEA2,
CRIP2, EEF1A2, NHP2, KRT10, MVP, SLC29A1, FXYD6-FXYD2, MRPS34, NAA38, HIRIP3, FAM50A, PTGES2, ZNHIT1, BCL7C, HMOX2, PPDPF, FEN1, TBCD, TIMM8B, HCFC1R1, CSDC2, BRD3OS, MPRIP, GALE, NT5DC2,
MCM6, GAMT, SNX17, DNPH1, BOP1, AP2M1, MAGED1, ZNF395, THOP1, TXNL4A, NDN, HDGF, EIF5AL1, SAC3D1, MPG, LACTB, ATOX1, LRIG1, YDJC, PLEKHG3, FES, TTLL12, FAAP20, MIEF2, SUMO2,
NT5C, E2F1, PTOV1, MMP24, GPC1, DDAH2, TUBG1, BCAR1, LOXL1, FHL2, DDTL, PDLIM7, DPM3, NTPCR, SDR39U1, GABARAP, HYAL2, PGRMC2, MFAP2, PFN2, MRPL12, SLC35B2, SHISA5, IMPA2, ACAP1,
IDH2, PGP, TACC3, FADS2, ING5, TSPAN4, ACOT2, ACOD1, MKI67, URGCP-MRPS24, IPO4, CPNE1, MIEN1, PPP1CA, FAM20C, NDUFV1, MED25, CHAMP1, POLR3K, PCLO, APOBEC3B, KRT80, TMEM238, PPM1G, HNRNPAB,
LAYN, AP1S1, COL1A1, BLOC1S1, PRPF8, CSE1L, PLCXD1, SCO2, MXD3, NUBP2, GEMIN4, C1orf122, PAFAH1B3, SLC25A1, MARVELD1, DNAJC9, COA1, PITPNM1, SNRPB, CENPF, RNF187, MRPL30, MOGS, GNPTAB, AFG3L2,
CHD4, ARHGEF40, PCIF1, CKB, SORT1, RPUSD3, TEDC2, POLR2E, PXMP2, PIGW, ANAPC5, JPT2, ECHS1, AKR1B1, SNX8, MAP7D1, MAGEF1, PLXNB2, RPS14, FUOM, VPS28, ROMO1, NME4, CNDP2, METRNL,
ZNF749, MAPK9, CDK1, MCAM, KRT8, STX10, ERG28, METTL26, SNRPA, USP22, DCXR, LSM14B, TRIP13, BOK, TSPAN31, CAMK1, CHMP4B, NDUFS7, ALOX5, CBX2, SCAND1, BEX3, KIF4A, CDCA3, MDK,
TK1, ORAI2, NCAM1, PPIE, MCM5, PHPT1, APRT, YIF1A, POC1A, LOXL4, UNC119B, EIF6, ARMC6, PLEKHJ1, KRT81, THY1, GSTM4, OPTN, PCLAF, PTPMT1, MTG1, EIF4E2, ZNF592, ZXDB, LRPAP1,
XRCC6, TMEM160, STUB1, POLA2, TADA3, LMNB2, ESYT1, MCRS1, MAPK12, GUK1, MICU1, DMAC1, TNNI3, CCS, DTD1, PTPRA, MTHFD1, XPO1, CYB5A, SLC38A10, AMIGO2, LAMA5, NCAPH2, B9D1, PDCD7,
PKM, CKAP4, UPF3A, NEDD8, NTHL1, DNAJC5, CD70, RNASE12, CIB1, GALK1, SUV39H1, NCBP2AS2, HAGHL, PNMA1, S100A4, LSM4, FAAP100, ROGDI, ARHGEF19, DAG1, POLR2I, XPC, GSTZ1, YWHAH, NXT1,
CCDC24, SNX5, HSD17B10, CINP, TSEN34, ATP5F1A, PPP1R14B, UQCC2, UQCR10, DDB2, C1orf198, BRK1, ANP32B, PARP1, ERI3, SMIM12, INTS5, MCM7, DEGS1, EHBP1L1, LAPTM4B, HDGFL2, ANP32A, POLR2J, TXNRD2,
NDUFA3, DTX2, RAD9A, RING1, L1CAM, PTPN18, C11orf68, CNNM3, PLCB3, ICMT, CDKN2C, TBCB, AKR7A2, FIBCD1, POLD2, DNMT1, DDX60L, PPP1R9B, FIBP, GTF3A, NDUFA13, KTN1, TLN1, ELAVL1, CD320,
PPP1R13L, MAGED4B, INTS11, NDUFB10, ACKR3, NCAPD2, P3H3, P3H4, GAS6, CNFN, UROS, EIF2AK4, KRT75, DCP1B, TWF2, LOC112694756, RBM3, TPGS1, RPL22L1, SREBF1, C19orf33, SH3GLB2, C1orf53, PCSK1N, PEX39,
USP5, SMARCB1, IRS1, DHCR7, SDF2L1, TCEAL2, FOXP1, RPP25L, EXOSC7, MRFAP1, SMAD6, BRAT1, CCDC71, GET4, RIPOR1, ZDHHC12, TREX1, GSN, RNF5, HDLBP, PARD6G, KIF18B, PARVB, RNASEH2C, USP39,
ADI1, PCYT2, ELAC1, TCEAL4, NFIB, FBXO9, TNNT1, CLCC1, UBLCP1, TMEM134, RABAC1, NOC4L, DPEP3, DCTPP1, RASSF7, MAF1, NREP, POLR2F, TARBP2, RABL6, PEX11B, SPTAN1, CKLF, CTF1, TAF11,
FKBP1A, CUEDC1, DDX54, LSM2, CD81, PSMB5, TCF19, NENF, TAGLN, NIPSNAP2, OBSL1, RMI2, IQSEC2, RUSC1, XPO5, UCK2, RASA4B, CHRAC1, NPM3, ANXA11, DGCR8, EIF3B, INAFM2, LMBR1, PSMC3,
CD151, SNRNP25, SPATA33, POLE, GATD1, MIB2, ACSF3, SNTA1, TAF6, CLEC11A, RNF34, AHNAK2, SCCPDH, SYNPO, IRF2BP2, BABAM1, IMPDH1, TRIM28, EXOSC5, EID2B, CORO1B, YPEL1, UACA, PARK7, ZBED11,
MAB21L4, RUNX2, FLOT1, AKT1, ZNF691, NXN, NDUFS2, ACOT1, ILKAP, RTCB, KREMEN2, PPP1R35, PIDD1, SSC4D, ITGAE, TRAP1, SF3B3, S100A2, SYNGR3, KLHDC3, MECR, TRMT2A, TRIO, TP53I11, NUDT8,
SSU72, VARS2, SLC48A1, NDUFA7, PMM1, LGALS1, AHNAK, GTPBP6, MYH9, IRGQ, RFLNB, ZFYVE19, SPEG, LMF2, MYDGF, VAMP2, PTK7, FOXS1, JPH3, MTHFD2L, HPS4, MRFAP1L1, TMEM14B, IRF2BPL, ARHGEF39,
RAB26, SNRPN, CARHSP1, TIMCC, ATXN7L3B, FJX1, NINJ1, SCD, UBAC1, KCTD20, FHOD1, GID8, RNF8, NT5C3B, VPS33B, COX14, EHD2, CDK2AP2, TMSB15B, NR2F6, EPS8L2, PATZ1, LPCAT4, MAP4K2, SFXN2,
KCNIP3, RUVBL1, WNT6, MEPCE, C22orf39, JADE1, MYADM, C1QTNF12, PET117, NACC2, TMEM147, NUCKS1, DIS3L, CHCHD6, KIF20A, PRPF31, PSRC1, FADD, FASTKD4, FZR1, VPS25, VKORC1, CCNI, HOXC6, CHSY1,
DHRS1, S100A6, CLUH, WDR76, LRSAM1, FTSJ1, SYTL1, TRIP10, MAGEA8, NUDT14, HNRNPA2B1, EEFSEC, NIT1, CDPF1, TRIAP1, CAVIN1, ADGRE5, TSPAN17, ACTR1B, PAQR4, CARS2, PLK1, HOMER3, ARPC1B, SCRN2,
SYNGR1, TUSC2, HOXC13, TIMM13, GTPBP3, RRP36, TMED9, WWOX, NSD2, PPOX, KIF22, CTU2, TCF25, ZNF239, AP4M1, ZBED3, FUZ, EXOC3, PHF19, GPS1, REEP2, OST4, NES, ARFRP1, PKN1,
TTF2, SHC1, CSK, JOSD2, RRP1B, WDR13, TGFB1, FMC1-LUC7L2, NRM, GNB2, ARID1A, KDM4B, ANAPC7, ATP9B, CEP78, PARP2, DYNLT1, IKBKE, SEMA3B, XPO6, DEPDC1, UCP2, NEURL1B, GNG5, UBTF,
TKFC, GSTK1, COMTD1, SLC29A2, C20orf96, ZDHHC4, ARMC8, NAIF1, CCNQ, NLRX1, RNF103-CHMP3, UNC13D, PRPF6, TRIM47, HDHD5, PSORS1C1, TMEM109, CAPN2, KRT15, NEFL, PLSCR3, STEAP3, CXCL14, SPSB2, PDIA4,
DSN1, TUSC1, ARHGEF11, MFAP1, TAOK1, KIF2C, HYLS1, ZNF331, PUSL1, TRAPPC9, KLHL12, SRI, TUBB4B, COPRS, SHOC1, VAC14, MRPS21, ZWILCH, TRABD, RMND5B, RNASEH1, SEPHS1, COA3, CSTF2T, WDHD1,
GPATCH4, MZT2B, NDUFS6, TEDC1, WDR62, CKS1B, ARHGEF1, FTSJ3, TMEM250, HERC2, TCEAL8, NEK6, HDDC2, SLC25A10, RBM10, EVL, SLC50A1, SERBP1, LHPP, UQCRQ, KPNB1, HRCT1, ASPSCR1, ADCK5, AXL,
TP53, MUSK, IL31RA, ATP5F1D, COMMD5, KANK2, EPOR, AP2A1, PINK1, STK25, ZMIZ1, COA4, PPP1R16A, FBXL15, ZBTB45, FBXW5, ZNHIT2, PDLIM2, MIA3, MTFP1, WFS1, CNPY3, FBXO2, ECI1, BCL2L12,
TCF7L2, CHCHD5, SCRN1, ANAPC15, MIMS2, ZFHX4, PAF1, SOX12, PMPCA, LRRC14, KCNMA1, HAUS8, ASF1B, TCF15, TEX264, NCAPG, IWS1, SPECC1L, PAXX, ACCS, PRAF2, PPM1F, PLEC, RBM14-RBM4, PUS1,
SYNGR2, TLCD3A, REPIN1, ALDH3B1, PFN1, SNAP47, PINX1, NUP62, HNRNPC, DHRS4, SMIM10L1, SAFB, TRADD, CASTOR1, CCDC12, MAPKAPK2, ZCCHC24, NUDT2, ALDH1B1, NAGLU, CHLSN, DHODH, TUBB6, WDR5, PLAC9,
LY6E, PLEKHG2, LDLRAP1, METTL1, MYL2, CAV1, TBC1D2, PDGFA, ZNF599, LMO1, SLBP, HERPUD2, PMF1-BGLAP, RCCD1, FASN, SERPINB6, SLC39A1, GNAZ, CHD6, SPDL1, ST6GALNAC5, UBL4A, BRI3BP, C8orf82, SHCBP1,
DUT, COX18, POLDIP2, ANTKMT, GP6, DNPEP, SCX, EAPP, E4F1, ABHD16A, D2HGDH, SDHA, MANEAL, GLIPR2, TMEM106C, ADAMTS15, IFI27L2, IQSEC1, FBXO5, ATP5MF, RAP2B, FUCA1, DNAJC8, KEAP1, PIF1,
CYREN, DPY19L1, ARL4C, TMEM179B, HAPLN1, CORT, S100PBP, DHX37, WDR18, TRIM27, QTGAL, VPS26B, WRAP73, TNNT2, TRIOBP, HJURP, SDHAF3, CIAO1, MOV10, SLC12A7, SPC24, TIGD5, COQ9, KMT2E, TBK1,
CHMP6, CCHCR1, BATF3, BCAT2, TAF9, DUSP28, PKMYT1, SUN2, SPATA2L, CUL4A, SLC39A13, RBL2, BLCAP, TELO2, EXOSC6, FASTKD2, MVB12A, SLC25A42, NAXE, SLC61A1, TPCN2, DDX19A, TXNDC5, SMAD3, MPST,
TENM2, TMEM107, RNF135, KCNH3, PELP1, RANBP3, TSLIG3B, ARF3, PITPNB, UCK1, ZNF404, PPP4C, TCP11L1

Gene set: AB-18-YN11_10uM
Dose=10uM, Carfilzomib, Proteasome inhibitor targeting PSMB1, PSMB2, PSMB5, PSMB8, PSMB9, PSMB10 (Novartis, 11556711)
Link: https://pubchem.ncbi.nlm.nih.gov/compound/11556711
